Organism: Homo sapiens
Source: Enrichr library Drug Perturbations from GEO
Set type: genes differentially expressed after treatment with a drug or compound
Resource: http://www.ncbi.nlm.nih.gov/geo/

Up-regulated or higher (304):
CXXC5, INAFM2, ZNF713, S100A9, IL24, ARMCX3, IGFBP4, CT62, AKAP1, ZNF785, GRHL2, SYBU, SMIM1, TLCD3B, BLVRB, EIF5B, CCAR1, AEN, H2AC5P, ABHD2, KCTD6, DUSP6, LOC100510224, GUCD1, LOC100289109,
LOC100506966, MINDY1, EVX1, IGLL3P, BIRC3, H3C8, IK, NR1H2, SYNE3, FHL2, SRGAP1, KAT6B, THOC5, CCNT1, RALGDS, SLC25A36, JAK2, PIK3R1, SINHCAF, ABTB2, RBM24, MEFV, HS3ST3A1, DDHD1, SHB,
FAM110D, CYP11B2, VXN, VMP1, ZSCAN29, CTR9, PPTC7, RIPK3, POLR1C, CMKLR2, FNIP2, SNHG5, LTB4R2, PRR5, LOC100508226, LOC100289333, CRKL, MXD1, LOC100505497, LOC151878, LOC100506501, TST, CCN2, MIF-AS1, C1orf226,
RAB31, LOC100506728, MIR663AHG, SIAH2, EPR1, ECE1, LOC728903, HBQ1, MIR503, KMT2E-AS1, C6orf132, RPL37A, SLX4IP, LOC100507110, RPL38, RASGRP1, CASTOR1, UCN, SMTNL2, ARHGEF26, KCNK6, RFPL1S, P2RY2, C1QTNF6, H2AC18,
SLC38A3, COL16A1, FOXC1, ESF1, GLTPD2, C19orf33, FABP5, PRELID3B, EGR3, CCND1, S100A8, DIRAS2, SLK, NBAT1, ZSWIM6, NRIP1, TMED8, MT-ND6, CCDC110, PTGES, RBBP8, TGIF2, UBE2T, NMRK1, USP31,
CAV1, SSC4D, LOC100506848, HEY2, SUV39H2, RCL1, SIGLEC15, LOC100508426, KIT, FOXD4L1, IGHG1, LONRF2, LOC100506699, MSMB, PGR, NXNL2, CCDC88C, VASN, DNAJB8, LRIG1, TWF2, APOBEC3C, PODXL2, PMAIP1, MIR21,
KIF21A, IGHE, TBX2, LINC01588, NUDT3, FOXO3B, DRC12, SCNN1G, LOC100510640, GCOM1, ETV2, SLC10A3, RHOBTB1, GSC, ARF6, NPFFR1, NOP56, TRMT2A, ARHGAP36, ERN1, SLC22A5, GTF2H3, MACIR, LOC100507328, TULP4,
KCNK5, LOC400768, RHOU, MYB, PITX1, ZNF490, LINC00869, FLJ38668, LOC100506870, CDC42SE1, LOC100289079, H4C2, DLG5, TFAP2C, ARID5A, RFPL3S, CITED2, KBTBD6, MGC10814, SCNN1B, FOS, PCDHA10, ZNF703, TWNK, HDHD5-AS1,
KAZN, HAUS1, ADGRD2, MBOAT1, SNAPC1, TMEM135, FOXN1, TSKU, TMEM238, IL6ST, SH2B2, EGR1, TIFA, PGBD5, GSG1L, PRKCD, GARS1, IGHG2, AQP8, SLC16A6, FZD7, AVP, ARMCX6, MREG, DIO3,
ULK1, SNX24, COMP, ONECUT2, CHSY1, AREG, GAB2, SMOX, WDR43, MRGPRX3, LOC440983, USP35, IL34, RPS11, PDZK1, RUSC2, LOC157860, LHB, PIM1, RAPGEFL1, SLC26A2, MARK2, PARD6B, ASB13, CXCL12,
GALNT4, MIR101-1, UHMK1, MYC, RARA, MIDEAS, FAM174B, ACYP1, TSPYL5, LOC100505731, LINGO1, LOC93622, ENTREP1, SLITRK4, JARID2, KLF4, ZNF165, GEM, TPBG, FRK, CA2, FGF18, HSPB8, MYL12B, FOXA3,
SLC14A1, SGK1, RTN4RL1, LGALS2, MPST, DOK7, ARHGEF3, PKDCC, MEIS3P1, PGLYRP2, SCYL1, SLC22A31, TIPARP, LCN1, TMA16, PRAG1, LSM11, SLC30A1, ELF1, F10, SAA3P, LOC101927081, CEBPB, PREX1, LOC100293160,
IL20, RAB37, TMEM151A, RAB11FIP1

Down-regulated or lower (296):
GOLGA6L6, PIP5K1A, C4orf17, HOXD8, COX6A1P2, LOC100506259, LOC400748, LOC100505600, LHX3, BMX, PAK3, CIB4, SALL4, C20orf203, HOTTIP, LOC100506497, HHEX, GPATCH2, LOC100509639, DOK5, SH2D2A, ALDOAP2, RBM4B, LOC100287249, MIR30C2,
ID2B, BCL9L, AP1S1, LOC101926915, SERTAD3, IL16, EGFR, LOC100093631, CYYR1, ANKRD31, POGLUT3, ARHGAP32, CBARP, STARD4, LINC01002, P3H2, GRID1-AS1, LOC550113, LOC338963, SLC22A12, FMO2, NEURL1B, LOC101927151, SLC26A8, GRHL3,
SCN10A, LINC00597, FAM110C, FKBP1B, STRIP1, TNFRSF11B, LOC100506288, A1CF, PRB3, PGLYRP4, HOXB2, SPHKAP, GPR52, LOC100130264, ZNF442, CXCR4, TXNDC16, STON1, SSBP3, LOC100506858, SALL2, BIN2, ZNF213, VWA3A, HTR7P1,
BCAR3, FOXF2, SP4, OR51B4, PRKACA, GPR34, LOC100132005, FAM124B, HOXB4, NUAK2, LOC101928708, LOC100507194, ELMO1, EFNA1, LINC01142, VAT1L, BLNK, SLC36A4, HMGCS2, LINC00668, PIGA, RAB8B, OR5P2, OR1A1, GLT1D1,
SACK1B, OK/SW-CL.36, CD5L, KITLG, NPHP3, HSF5, CD1B, GRAMD2B, DRD1, LOC340178, CYP1A1, TSPYL2, LOC101928476, LRRC25, PRELID3A, FRMD6, CD1A, FXYD7, DLX2, NSAP11, SLC25A3P1, MROH2A, CAPN10-DT, SLCO1C1, DENND1C,
PDP1, LOC100507226, HMOX1, MKNK1-AS1, LOC100507390, CCL25, C5orf46, LINC00520, OLFML2A, RNF43, SPRR2B, LINC01148, ZNF418, EGLN3, ID1, TSACC, PYY2, PRB4, ADGRG7, NR3C1, DDX6, REL, LOC100505478, GLCCI1, NANOG,
KIF28P, SLC12A5, AVPI1, GSTM5, FOXF1, HMCN1, ZNF750, LOC100286909, VAV3, CCL11, FBXW10, F2RL1, FCGBP, LOC100506088, LOC100506725, CCNG2, LOC388820, MEP1B, SOD3, LOC101929549, CARD8-AS1, ACVR1, CA14, HACE1, ARHGAP15,
ERP27, LOC100129309, FFAR2, ABCA6, GSPT2, MYRFL, CPN2, C1orf105, HSPB6, BTG2, LOC100507009, FOXN3-AS2, AGT, ZNF236, VEGFC, ANKRD50, PHF11, WDR47, H1-1, LOC100506713, AMIGO2, OR5I1, FMO1, ST8SIA4, PCDHGA11,
ZBTB2, KRTAP4-12, SH3PXD2A-AS1, TDRG1, SEMA4C, SNORA71B, ENPP7, TKTL1, MAP10, ODAPH, HCAR3, ISL2, PIK3IP1-DT, ADGRE1, GMNC, WASF1, BMP15, LOC100505501, MYL1, LOC100506348, N4BP3, CDK17, MEIS2, CDK15, LCE1E,
C19orf84, NUS1, HTR1B, IRF2, IFNA13, FEV, GTSF1L, LBX2-AS1, CD83, ARHGAP12, TP53TG5, CLEC1A, ZFHX4-AS1, MAFIP, FAM107B, PRKG2, PIK3R3, ATN1, ID2, SPMIP3, DKK1, MPV17L, TRIB2, ZNF22-AS1, LINC01599,
ST8SIA6-AS1, DDIT4, GLIS1, MID1IP1, CR1L, SEC14L1P1, CHST15, ARL4A, CCKBR, RUNDC3B, ABHD3, TSGA13, LOC100506037, NCEH1, BTNL8, ZIM2, LOC101927131, PCDH8, TUBB4A, SLITRK6, ZNF843, IVL, S1PR3, SOCS2, LOC100290278,
LOC100506030, ASB12, KCNA5, SLAMF6, RASD1, PTENP1, RND3, FAM186B, CDKN2B, SNORD89, BPIFA1, IRF2BPL, LAIR2, OTC, TNFSF10, OPTC, RPL13AP17, PAMR1, ZNF687, FLJ23519, VAMP2

Set: estradiol DB00783 human GSE11506 sample 2730
Study: GSE11506
